Set: CPC002 VCAP 6H-methotrimeprazine maleat salt-10.0
Species: Homo sapiens
Database: Enrichr library LINCS L1000 Chem Pert
Set type: genes differentially expressed after treatment with a drug or compound
Resource: https://clue.io/

Up-regulated or higher (31):
- ABCA5 (ATP binding cassette subfamily A member 5)
- ABCA6 (ATP binding cassette subfamily A member 6)
- ABHD14A (abhydrolase domain containing 14A)
- ATXN1 (ataxin 1)
- BAZ2A (bromodomain adjacent to zinc finger domain 2A)
- CA5BP1 (carbonic anhydrase 5B pseudogene 1)
- CACNB2 (calcium voltage-gated channel auxiliary subunit beta 2)
- CDKN2A (cyclin dependent kinase inhibitor 2A)
- DEFB1 (defensin beta 1)
- DTNA (dystrobrevin alpha)
- EIF2B3 (eukaryotic translation initiation factor 2B subunit gamma)
- EPS8L2 (EPS8 signaling adaptor L2)
- FAM149B1 (family with sequence similarity 149 member B1)
- FGFR1 (fibroblast growth factor receptor 1)
- HAVCR1 (hepatitis A virus cellular receptor 1)
- INF2 (inverted formin 2)
- ING1 (inhibitor of growth family member 1)
- LLPH (LLP homolog, long-term synaptic facilitation factor)
- LRRC15 (leucine rich repeat containing 15)
- MDN1 (midasin AAA ATPase 1)
- MVB12B (multivesicular body subunit 12B)
- NPHP4 (nephrocystin 4)
- NPR2 (natriuretic peptide receptor 2)
- NPR3 (natriuretic peptide receptor 3)
- PDE6G (phosphodiesterase 6G)
- PKIG (cAMP-dependent protein kinase inhibitor gamma)
- PLEC (plectin)
- SLC35F2 (solute carrier family 35 member F2)
- UTP25 (UTP25 small subunit processome component)
- WASHC3 (WASH complex subunit 3)
- ZNF79 (zinc finger protein 79)

Down-regulated or lower (57):
- ACACB (acetyl-CoA carboxylase beta)
- ACOT7 (acyl-CoA thioesterase 7)
- ALDH3A2 (aldehyde dehydrogenase 3 family member A2)
- ALDH9A1 (aldehyde dehydrogenase 9 family member A1)
- ALDOA (aldolase, fructose-bisphosphate A)
- ANAPC5 (anaphase promoting complex subunit 5)
- APRT (adenine phosphoribosyltransferase)
- ASGR2 (asialoglycoprotein receptor 2)
- B4GALT7 (beta-1,4-galactosyltransferase 7)
- B9D2 (B9 domain containing 2)
- BCAT2 (branched chain amino acid transaminase 2)
- BMAL1 (basic helix-loop-helix ARNT like 1)
- CASP3 (caspase 3)
- CASP6 (caspase 6)
- CBX8 (chromobox 8)
- CCDC106 (coiled-coil domain containing 106)
- CCDC33 (coiled-coil domain containing 33)
- CD81 (CD81 molecule)
- CDC23 (cell division cycle 23)
- CDC27 (cell division cycle 27)
- CHP2 (calcineurin like EF-hand protein 2)
- CLEC1B (C-type lectin domain family 1 member B)
- COLGALT2 (collagen beta(1-O)galactosyltransferase 2)
- CPEB1 (cytoplasmic polyadenylation element binding protein 1)
- DDX19A (DEAD-box helicase 19A)
- DDX27 (DEAD-box helicase 27)
- EEF1G (eukaryotic translation elongation factor 1 gamma)
- FAM120A (family with sequence similarity 120 member A)
- FAM120C (family with sequence similarity 120 member C)
- FBXO9 (F-box protein 9)
- FEZ2 (fasciculation and elongation protein zeta 2)
- FRZB (frizzled related protein)
- GABRE (gamma-aminobutyric acid type A receptor subunit epsilon)
- GP2 (glycoprotein 2)
- HGH1 (HGH1 cochaperone)
- HLF (HLF transcription factor, PAR bZIP family member)
- HLTF (helicase like transcription factor)
- HNRNPH2 (heterogeneous nuclear ribonucleoprotein H2)
- KLHL26 (kelch like family member 26)
- LILRB3 (leukocyte immunoglobulin like receptor B3)
- LINC01565 (long independently transcribed non-coding RNA 1565)
- MSRA (methionine sulfoxide reductase A)
- NUP93 (nucleoporin 93)
- OPLAH (5-oxoprolinase, ATP-hydrolysing)
- PFKL (phosphofructokinase, liver type)
- PIGB (phosphatidylinositol glycan anchor biosynthesis class B)
- PMM2 (phosphomannomutase 2)
- PRNP (prion protein (Kanno blood group))
- RAB27A (RAB27A, member RAS oncogene family)
- RBM15B (RNA binding motif protein 15B)
- RBM6 (RNA binding motif protein 6)
- RETREG2 (reticulophagy regulator family member 2)
- RFX5 (regulatory factor X5)
- RXYLT1 (ribitol xylosyltransferase 1)
- SLC37A4 (solute carrier family 37 member 4)
- STK38 (serine/threonine kinase 38)
- ZNF148 (zinc finger protein 148)
